Organism: Homo sapiens
Source: Enrichr library LINCS L1000 Chem Pert
Set type: genes differentially expressed after treatment with a drug or compound
Resource: https://clue.io/

Up-regulated or higher (40):
- PREPL (prolyl endopeptidase like)
- ARL4A (ARF like GTPase 4A)
- ITPR1 (inositol 1,4,5-trisphosphate receptor type 1)
- C5 (complement C5)
- DCAF11 (DDB1 and CUL4 associated factor 11)
- KRT31 (keratin 31)
- ABI2 (abl interactor 2)
- NAXD (NAD(P)HX dehydratase)
- ZNF83 (zinc finger protein 83)
- PKP3 (plakophilin 3)
- ITGB6 (integrin subunit beta 6)
- ABL1 (ABL proto-oncogene 1, non-receptor tyrosine kinase)
- NRCAM (neuronal cell adhesion molecule)
- KRT38 (keratin 38)
- PSMD10 (proteasome 26S subunit, non-ATPase 10)
- ATXN2L (ataxin 2 like)
- CD24 (CD24 molecule)
- NRG1 (neuregulin 1)
- DSG2 (desmoglein 2)
- XBP1 (X-box binding protein 1)
- CDC25C (cell division cycle 25C)
- CBFA2T2 (CBFA2/RUNX1 partner transcriptional co-repressor 2)
- LHCGR (luteinizing hormone/choriogonadotropin receptor)
- ADH5 (alcohol dehydrogenase 5 (class III), chi polypeptide)
- HIGD1B (HIG1 hypoxia inducible domain family member 1B)
- TBC1D13 (TBC1 domain family member 13)
- COMMD8 (COMM domain containing 8)
- BATF (basic leucine zipper ATF-like transcription factor)
- AKR1C3 (aldo-keto reductase family 1 member C3)
- ZNF821 (zinc finger protein 821)
- PCLAF (PCNA clamp associated factor)
- SORBS3 (sorbin and SH3 domain containing 3)
- GINS3 (GINS complex subunit 3)
- NOTCH1 (notch receptor 1)
- SYK (spleen associated tyrosine kinase)
- DLGAP4 (DLG associated protein 4)
- CYP2J2 (cytochrome P450 family 2 subfamily J member 2)
- CASC3 (CASC3 exon junction complex subunit)
- HSPG2 (heparan sulfate proteoglycan 2)
- ITGB5 (integrin subunit beta 5)

Down-regulated or lower (7):
- PAGR1 (PAXIP1 associated glutamate rich protein 1)
- DNAH3 (dynein axonemal heavy chain 3)
- TIMELESS (timeless circadian regulator)
- ICAM3 (intercellular adhesion molecule 3)
- CCKBR (cholecystokinin B receptor)
- HERC6 (HECT and RLD domain containing E3 ubiquitin protein ligase family member 6)
- IDE (insulin degrading enzyme)

Set: CPC006 VCAP 6H-BRD-K26664453-10.0
